# Pyridoxine_HS-578T

Organism: Homo sapiens
Source: Harmonizome dataset Tahoe Therapeutics Tahoe 100M Perturbation Atlas
Set type: drug perturbation
Association: gene-drug perturbation associations by differential expression of gene following drug perturbation
Measurement: gene expression by RNA-seq

Pyridoxine perturbation in HS-578T cell line (Tahoe Therapeutics)

Increased expression (100):
HSPA5 FN1 MT2A ATP13A3 SMAD3 CXCL8 LOXL2 AHNAK ERRFI1 ARRDC3 YWHAZ SPAG9 NDRG1 ELL2 NAMPT BHLHE40 ZNF292 PJA2 CADM1 RPS2 ITGA2 DLG1 ESYT2 HSP90AB1 PPP2R2A
ITGB1 OGA CANX POSTN KMT2E KLF7 NPM1 GNAI3 MBOAT2 USP3 P4HA1 UBR5 COL4A1 BNIP3L CAMTA1 TNIP1 YWHAQ RLF KDM7A TPM3 ARHGAP29 TNFRSF10B ICAM1 PDIA6 SHB
SLC6A6 XPO1 STAT1 RPS3 RNF145 RNF24 SKIC3 FCHSD2 FMNL2 MLF1 PPP1R15A GRID1 MIER1 TNKS PDIA3 RIPK2 ADAM17 TRIO NFE2L1 DDIT4 MT1X GPCPD1 RPS12 HOOK2 RARB
B2M MTSS1 SF3B2 EGLN1 ENO1 FAM107B HIF1A CBFA2T2 TFPI ANXA5 RBM39 PTPN14 GADD45B TOP2B FBXO42 ECE1 EMP1 ERO1A COL3A1 RNF19A TAC4 CXCL3 INSIG2 KIF5B RASA2

Decreased expression (100):
- COL1A1 (collagen type I alpha 1 chain)
- VIM (vimentin)
- CDH13 (cadherin 13)
- SPARC (secreted protein acidic and cysteine rich)
- TIMP3 (TIMP metallopeptidase inhibitor 3)
- TMSB10 (thymosin beta 10)
- NKAIN3 (sodium/potassium transporting ATPase interacting 3)
- CALD1 (caldesmon 1)
- EXT1 (exostosin glycosyltransferase 1)
- COL1A2 (collagen type I alpha 2 chain)
- TGFBI (transforming growth factor beta induced)
- PSD3 (pleckstrin and Sec7 domain containing 3)
- DPYD (dihydropyrimidine dehydrogenase)
- ADAMTS6 (ADAM metallopeptidase with thrombospondin type 1 motif 6)
- F3 (coagulation factor III, tissue factor)
- IGFBP3 (insulin like growth factor binding protein 3)
- ZBTB20 (zinc finger and BTB domain containing 20)
- SEMA5A (semaphorin 5A)
- TRPS1 (transcriptional repressor GATA binding 1)
- GLIS3 (GLIS family zinc finger 3)
- VCAN (versican)
- MAP1B (microtubule associated protein 1B)
- PDLIM5 (PDZ and LIM domain 5)
- VCL (vinculin)
- DCBLD2 (discoidin, CUB and LCCL domain containing 2)
- TPM4 (tropomyosin 4)
- CNTN5 (contactin 5)
- POTEF (POTE ankyrin domain family member F)
- NEK10 (NIMA related kinase 10)
- ACTG1 (actin gamma 1)
- ZFPM2 (zinc finger protein, FOG family member 2)
- LPP (LIM domain containing preferred translocation partner in lipoma)
- ASPH (aspartate beta-hydroxylase)
- FOXP1 (forkhead box P1)
- TMEM158 (transmembrane protein 158)
- ZSWIM6 (zinc finger SWIM-type containing 6)
- RBMS3 (RNA binding motif single stranded interacting protein 3)
- MAML2 (mastermind like transcriptional coactivator 2)
- ABI3BP (ABI family member 3 binding protein)
- FBN1 (fibrillin 1)
- FTL (ferritin light chain)
- COL6A1 (collagen type VI alpha 1 chain)
- NAV1 (neuron navigator 1)
- MBNL1 (muscleblind like splicing regulator 1)
- EGR1 (early growth response 1)
- MARCKS (myristoylated alanine rich protein kinase C substrate)
- PFKFB4 (6-phosphofructo-2-kinase/fructose-2,6-biphosphatase 4)
- COL6A2 (collagen type VI alpha 2 chain)
- RAB7A (RAB7A, member RAS oncogene family)
- HSP90AA1 (heat shock protein 90 alpha family class A member 1)
- COL5A1 (collagen type V alpha 1 chain)
- CYB5R3 (cytochrome b5 reductase 3)
- CLMP (CXADR like cell adhesion molecule)
- ATXN1 (ataxin 1)
- TPM1 (tropomyosin 1)
- FNDC3B (fibronectin type III domain containing 3B)
- LRRFIP1 (LRR binding FLII interacting protein 1)
- TENM3 (teneurin transmembrane protein 3)
- ITPR2 (inositol 1,4,5-trisphosphate receptor type 2)
- SERPINE2 (serpin family E member 2)
- CUX1 (cut like homeobox 1)
- GBE1 (1,4-alpha-glucan branching enzyme 1)
- PALLD (palladin, cytoskeletal associated protein)
- ZNF644 (zinc finger protein 644)
- SPOCK1 (SPARC (osteonectin), cwcv and kazal like domains proteoglycan 1)
- SLC38A2 (solute carrier family 38 member 2)
- MAGI2 (membrane associated guanylate kinase, WW and PDZ domain containing 2)
- SERPINE1 (serpin family E member 1)
- ARL4C (ARF like GTPase 4C)
- COL8A1 (collagen type VIII alpha 1 chain)
- SLC24A3 (solute carrier family 24 member 3)
- PRSS23 (serine protease 23)
- S100A6 (S100 calcium binding protein A6)
- ST3GAL1 (ST3 beta-galactoside alpha-2,3-sialyltransferase 1)
- PTPRG (protein tyrosine phosphatase receptor type G)
- LTBP1 (latent transforming growth factor beta binding protein 1)
- ITPR1 (inositol 1,4,5-trisphosphate receptor type 1)
- TPT1 (tumor protein, translationally-controlled 1)
- SLC4A7 (solute carrier family 4 member 7)
- IARS1 (isoleucyl-tRNA synthetase 1)
- INHBA (inhibin subunit beta A)
- RASAL2 (RAS protein activator like 2)
- GRB10 (growth factor receptor bound protein 10)
- PHLDA1 (pleckstrin homology like domain family A member 1)
- ANKRD28 (ankyrin repeat domain 28)
- GOLGB1 (golgin B1)
- NREP (neuronal regeneration related protein)
- LMO4 (LIM domain only 4)
- NALF1 (NALCN channel auxiliary factor 1)
- HLA-B (major histocompatibility complex, class I, B)
- OSMR (oncostatin M receptor)
- BRIP1 (BRCA1 interacting DNA helicase 1)
- DGKI (diacylglycerol kinase iota)
- ENO2 (enolase 2)
- GNB1 (G protein subunit beta 1)
- SORBS2 (sorbin and SH3 domain containing 2)
- DST (dystonin)
- RABGEF1 (RAB guanine nucleotide exchange factor 1)
- PALM2AKAP2 (PALM2 and AKAP2 fusion)
- IL6ST (interleukin 6 cytokine family signal transducer)
